# ZNF253 SIRNA T47D HUMAN GSE79586 RNASEQ DOWN

Organism: Homo sapiens
Source: ChEA3 benchmark signatures
Content: genes that go down after a single transcription factor is knocked out, knocked down or overexpressed (GEO study)

Genes (97):
DHTKD1, SFXN2, IGFBP4, EIF4A1, RRM2, SQLE, DHCR24, NUCLEOLIN, RPL7L1, RAP1B, HNRNPA2B1, SERPINA6, FUBP3, ACLY, PREX1, RPL21, PDCD4, CALR, TFDP1, MT-CO1, MAGED2, PIP, TUBA1B, THAP12, TUBA1A,
HNRNPK, VAMP3, PRLR, FAM91A1, HNRNPDL, TMSB4X, ERBB3, CDV3, TDG, MX1, CFB, H3-3A, CD24, PPIA, OASL, TAGLN2, IFIT3, DAG1, PTGER3, THBS1, IGFBP5, ANXA6, MT-ATP6, FUS, AGR3,
ACTG1, SLC22A5, GLUD1, CADM1, HACD3, TFF3, USP22, COL12A1, TSPAN13, IDI1, BRI3BP, SOD2, EIF4EBP2, AGR2, MT-ND3, SEMA3C, EI24, LDHA, SRSF2, PCNA, MAL2, IFIT1, OAS3, GLO1, RBM25,
MT-CO3, KIAA1191, PTMA, LASP1, MGP, GNG11, FLNA, GATA3, GALNT18, ACTB, HSPA1A, LYPLA1, OLFML3, HSPA8, KRT19, CALM1, KCTD3, AZIN1, TEAD1, LAMP2, NUCKS1, RAB18
